PXK knockdown 96h MCF7
Homo sapiens, Enrichr library L1000 Kinase and GPCR Perturbations

Set type: genes differentially expressed after knockdown, knockout, mutation or overexpression of the named gene
Resource: https://clue.io/

Up-regulated or higher (300):
A1CF, AAR2, ABCB8, ABCD3, ADAMTS6, ADGRG1, AIRE, AKAP1, ALDOAP2, ALDOC, APBB2, APC2, APOL3, APOL5, APOOL, ARHGEF15, ARMCX4, ARSD, ASMTL-AS1, ATP5PF, ATP7A, ATXN3, B9D2, BCAS4, BLVRA,
BMP15, BNIP3, BPNT2, BRF1, BRWD1, BTNL2, C22orf31, CABP2, CACNA1I, CAPN10, CASP10, CASP4, CBARP, CBFB, CBLIF, CCAR2, CCDC40, CCNI, CCT8, CD2AP, CEACAM5, CEP104, CERNA1, CGGBP1, CHAT,
CHIA, CHRM5, CLDN14, CLEC1A, CNOT4, COA4, COL19A1, COPS2, CORT, CPED1, CPLANE2, CPT2, CRYAA, CRYBB2, CSN3, CTC1, CTDSP2, CTSK, CYLC2, CYP20A1, CYP2A7P1, CYP2F1, DFFB, DGKQ, DIAPH2-AS1,
DLEU2, DNAJC1, EEF1A1, EHD4, ELAC1, ELL, EMX1, ENGASE, ERG28, FAM3A, FBXO24, FFAR3, FGF16, FHIP2B, FNBP1L, FOXE3, FSTL4, FTSJ1, G3BP1, GABPA, GAPDHS, GAPVD1, GGNBP2, GJA9, GOLGA2,
GPR173, GPR63, GRIK4, GRK1, GSTT4, H2BC21, HCRTR1, HFE, HHLA2, HIF1A, HMGA2, HNRNPR, HOXB8, HOXD12, HS3ST3B1, HTATIP2, IFIH1, IGHG1, IGSF1, ING1, ITGA2, ITGB1, ITPRID2, JMJD7, KANK1,
KAT6B, KCNH6, KIAA0509, KLRA1P, KPNA6, KRT37, LDAH, LGALS13, LHX3, LILRA5, LLGL1, LOC100505870, LOC100505960, LOC51145, LOC57399, LONRF3, LRP5L, LZTS1, MATR3, MC2R, MFAP3, MIR622, MOB4, MRPL41, MSH3,
MST1, MST1L, MTHFD1, MTMR3, MTNR1A, MYEF2, MYO15A, NDUFB5, NIPBL, NKX2-8, NOVA2, NOX3, NPY2R, NTN1, ODR4, OMP, OPRD1, OPRL1, OR51E2, OTOF, PACC1, PAFAH1B2, PAX2, PDGFB, PEX5,
PIGB, PIGT, PKMYT1, PLA2R1, PLCD1, PLEKHB2, PLEKHS1, PLP2, PML, PMS2P4, POU3F4, PPM1F, PPP1R14D, PPP1R2C, PPP2R5A, PRDM16, PREX2, PRKAA2, PSMA7, PSMC6, PTGES3, QKI, RAB1B, RAB3D, RAPSN,
RASSF8, RBMY2FP, REST, ROGDI, RPGRIP1, RPL36, RPL41, RPL7, RPP38, RPS10, RPS15, RPS18, RPS23, RPSA, S100A5, S100G, SAFB, SAGE1, SCAND2P, SCN5A, SDHB, SEPTIN4, SERINC1, SERPINF1, SETD4,
SH2D4A, SKIC8, SLC12A3, SLC12A4, SLC15A1, SLC25A20, SLC25A30, SLC35A2, SLC5A4, SLC6A6, SMG7-AS1, SPACA1, SPATA31C2, SPINT3, SPMAP2, SPOCK3, SREK1, SS18L2, SSTR1, ST6GALNAC4, STAM2, STRA13, SUMO2, SYNPO2L, SYT5,
TAB2, TACR1, TBR1, TCP1, TECTA, TGFA, TLL2, TM2D1, TMC7, TMED1, TMEM184C, TMEM223, TMX2, TOM1L2, TOR1B, TPM2, TRAPPC9, TRBV10-2, TRIM46, TSC1, TSC22D3, TSSK2, TTLL4, TULP1, TXNDC15,
UBE2M, UBQLN3, UCP1, UNC93A, USP29, UTP3, VAMP5, VAV3, VPS26C, VPS33B, WAPL, WDR55, XYLB, YIPF1, ZC3H7B, ZCCHC10, ZNF10, ZNF197, ZNF202, ZNF287, ZNF484, ZNF702P, ZNRD2, ZSCAN32, ZXDC

Down-regulated or lower (299):
CCN3, PKDREJ, COQ3, FABP3, RAD9A, KSR1, ORAI2, PAK6, RERGL, MYD88, CRCP, OLFM1, GALK1, EIF6, HJURP, RASSF4, CNGA3, GH2, AARS1, GNA14, MRPL28, EIF2D, CADPS, RCE1, PLPPR2,
BUB1B, RBMS1, BZW2, TEX264, MATN4, APLNR, A4GNT, PLEKHM2, ARHGAP1, NLGN4Y, DNMT1, SMPDL3B, TSC2, SPRED2, SPTBN4, DRD3, AKAP8L, SNAP91, CYP11B2, ASPM, ELAC2, DSN1, ZNF221, KIF3C, MRPS16,
TRIO, MAP2K7, MYT1L, CDK5R2, GCK, PRO2012, N4BP2L2-IT2, SLC2A6, CFP, CYB561D2, SPOUT1, KIF26B, BMP3, RETREG3, CCDC82, XPO1, TTTY2, CPLANE1, VPS45, IFNGR2, CFDP1, KLF5, PPP1R3A, ZDHHC3, BUB1,
PRSS23, GPN1, DPEP2, MSTN, PGAP6, XRCC5, DLD, C1QL1, USP32, PTP4A3, CSK, SLC22A5, KLRD1, SLC25A23, UBR7, MAB21L4, CD160, CAST, POLR2J2, ZNF134, WDR4, LDB2, ADD1, ZNF141, HOOK2,
CHRNA6, IL37, LIMS2, TJP1, DDX28, LRRC14, NPDC1, OBP2A, RNF17, VPS39, MYOZ1, BLCAP, CDK3, TRIM66, LMF1, LYRM4, EIF3I, KIR2DS2, PVT1, NTRK1, HADH, GRINA, IPO9, SNX19, CUX1,
COG5, SUGP2, DMWD, TGFBR2, DGCR5, JPH2, SMARCD3, H2BC13, R3HCC1, NOS1, PDLIM4, SYNGR3, CHEK2, CBLN1, RIOK3, NEURL1, OR11A1, PHYHIP, TRBC2, ZNF12, LBR, FAIM, ZMYM3, ASTN2, ZFTA,
PHKA2, HLA-DRB6, RAB3B, DENND6B, NUBP2, SRD5A1, PARP4, FSHB, SNRNP27, CHRNA1, RPA1, ZP2, CHD3, FAM153A, BRD7P3, RBM7, IGBP1, EXOC6B, GUCY1B2, SLC4A1AP, STK16, SMG5, COLGALT1, TMEM50A, PYGO1,
PPIEL, MAPKAPK3, CSHL1, SCML2, GNPDA1, SDHD, CD72, GOLGA3, ZNF442, ABHD5, PRKAR2A, SSTR3, CAMK2G, IL25, RHOT2, WEE1, PSMG1, ANGPTL7, ENTPD5, ZFHX3, SNN, PURG, TIMM8A, CDK4, RALGPS2,
COX4I1, HIGD1B, CAPN1, SRR, PIP5K1C, KIAA0087, ARPC1B, SLC18A1, ZNF813, CEP164, SPTAN1, DCX, HNRNPA3P1, CDSN, TMEM8B, FBP2, ARHGEF11, FLJ21369, LYST, TBC1D17, CTBP1, DDX24, PRPS1L1, CADM4, ITGAE,
NELFA, PPEF1, PRRG2, KLK2, EEA1, DDX42, POLR2I, CDC25A, MYH11, MAP3K9, SPAG5, PLA2G3, CSPG5, ATP5F1D, TRMT61B, EXTL3, MED22, NFYA, SLC35A1, EXOC3, GNMT, NPHP1, PTPN1, ATP11B, TBX19,
INTS1, VASH1, ELP6, GRM2, MYO1B, TNFRSF21, GNB2, ARHGEF40, SNAPC2, CDKL5, R3HDM1, LAMB4, SLC6A2, NPFFR1, AGFG2, NEDD8, C22orf46P, RPH3A, SPIB, TMEM40, SMG7, RAI2, ERCC3, KIF2C, FLCN,
CHRNE, PTCD1, SLC5A6, E2F1, IQCE, MXD4, VPS11, KRT38, SMURF1, ADRB3, ZMIZ2, MTERF1, KLK3, GSTCD, VAC14, SPEG, STXBP2, STUB1, POLR2D, FBXO42, EMC3, ZNF3, FGF12, RBM8A
